Set: LJP007 PC3 24H-bosutinib-10
Species: Homo sapiens
Database: Enrichr library LINCS L1000 Chem Pert
Set type: genes differentially expressed after treatment with a drug or compound
Resource: https://clue.io/

Up-regulated or higher (41):
TUBB2A HOPX ISG15 IDS PERP INSIG1 IGL STAT1 FOXD1 SIK1 CPE TMEM135 C1orf116 HSD17B11 MICALL1 HEBP2 GBP2 RNF128 EZR SCD CXCL13 GADD45B NSDHL H1-0 CXCL9
HAL CDC42 CYB5A SCGB1A1 CYP51A1 LDLR DAPK1 MSMO1 LYZ TSPAN13 AGR2 MAP7 HMGCS1 TOX3 SERPING1 IFI6

Down-regulated or lower (44):
- ADD3 (adducin 3)
- ALDH1A2 (aldehyde dehydrogenase 1 family member A2)
- AOC1 (amine oxidase copper containing 1)
- ASRGL1 (asparaginase and isoaspartyl peptidase 1)
- CHN2 (chimerin 2)
- CLEC11A (C-type lectin domain containing 11A)
- CLMN (calmin)
- CXCL1 (C-X-C motif chemokine ligand 1)
- CXCL14 (C-X-C motif chemokine ligand 14)
- DUOX2 (dual oxidase 2)
- EGR3 (early growth response 3)
- EMX2 (empty spiracles homeobox 2)
- FCGBP (Fc gamma binding protein)
- GREB1 (growth regulating estrogen receptor binding 1)
- HBB (hemoglobin subunit beta)
- IGFBP2 (insulin like growth factor binding protein 2)
- IGFBP5 (insulin like growth factor binding protein 5)
- LCN2 (lipocalin 2)
- LEF1 (lymphoid enhancer binding factor 1)
- MATN2 (matrilin 2)
- MGP (matrix Gla protein)
- MYC (MYC proto-oncogene, bHLH transcription factor)
- NID1 (nidogen 1)
- OLFM4 (olfactomedin 4)
- PDLIM3 (PDZ and LIM domain 3)
- PEG3 (paternally expressed 3)
- PLAT (plasminogen activator, tissue type)
- PSPH (phosphoserine phosphatase)
- PTGS1 (prostaglandin-endoperoxide synthase 1)
- PTX3 (pentraxin 3)
- RBP1 (retinol binding protein 1)
- RCAN1 (regulator of calcineurin 1)
- RUBCNL (rubicon like autophagy enhancer)
- SCGB1D2 (secretoglobin family 1D member 2)
- SCGB2A1 (secretoglobin family 2A member 1)
- SERPINE2 (serpin family E member 2)
- SFRP1 (secreted frizzled related protein 1)
- SFRP4 (secreted frizzled related protein 4)
- SLC43A3 (solute carrier family 43 member 3)
- SPON1 (spondin 1)
- TYMS (thymidylate synthetase)
- VCAM1 (vascular cell adhesion molecule 1)
- WT1 (WT1 transcription factor)
- ZBTB18 (zinc finger and BTB domain containing 18)
